BRD-K06569345_HG-5-88-01_HME1_24_h_1.11_um
Homo sapiens, Harmonizome dataset LINCS L1000 CMAP Signatures of Differentially Expressed Genes for Small Molecules

Set type: small molecule perturbation
Association: gene-small molecule associations by differential expression of gene following small molecule perturbation
Measurement: gene expression by L1000 assay

Increased expression (92):
1060P11.3, ABCA1, ABHD4, ACKR3, ADAM28, ADH1B, AMIGO2, ANXA4, ASS1, BLNK, C14orf132, C1R, C1RL, C1S, CALD1, CCDC92, CCN1, CCN2, CCN3, CD24, CD55, CEACAM6, CFD, CHST15, CLEC7A,
COL18A1, CXCL8, DCN, DSE, DUSP1, DUSP4, EGFR, ETS2, F13A1, F2RL1, FBLN1, FOXN3, FTH1, FZD7, GBP2, GNAI1, GPNMB, GREM1, GRN, GSTM3, GULP1, HBB, IDS, IGF1R, IGFBP7,
IRS1, IRS2, ITGAV, JAG1, LAMP2, LEFTY1, LOXL1, LY75, MMP12, MXI1, MXRA5, MXRA7, MXRA8, N4BP2L1, NDRG1, NKG7, NUAK1, NUPR1, PALLD, PAPSS2, PLEKHA5, RNF144A, RRAGD, SCGB2A1, SERPINB1,
SERPINB9, SHANK2, SOD2, SOX4, SPON2, SQSTM1, ST6GALNAC2, STON1, SULT1C2, SYNE3, TGIF1, TNFSF10, TPST2, TSC22D1, VAT1, WDTC1, ZMIZ1

Decreased expression (55):
- CYP51A1 (cytochrome P450 family 51 subfamily A member 1)
- H4C3 (H4 clustered histone 3)
- FDFT1 (farnesyl-diphosphate farnesyltransferase 1)
- FASN (fatty acid synthase)
- FABP7 (fatty acid binding protein 7)
- ACSL3 (acyl-CoA synthetase long chain family member 3)
- IFRD2 (interferon related developmental regulator 2)
- CKS2 (CDC28 protein kinase regulatory subunit 2)
- CDCA3 (cell division cycle associated 3)
- LDLR (low density lipoprotein receptor)
- MYCBP (MYC binding protein)
- CDCA8 (cell division cycle associated 8)
- TSPAN13 (tetraspanin 13)
- PCNA (proliferating cell nuclear antigen)
- SRSF7 (serine and arginine rich splicing factor 7)
- PCLAF (PCNA clamp associated factor)
- HMMR (hyaluronan mediated motility receptor)
- VBP1 (VHL binding protein 1)
- AURKA (aurora kinase A)
- NUSAP1 (nucleolar and spindle associated protein 1)
- TACC3 (transforming acidic coiled-coil containing protein 3)
- DHCR7 (7-dehydrocholesterol reductase)
- ELOVL6 (ELOVL fatty acid elongase 6)
- ZWINT (ZW10 interacting kinetochore protein)
- YKT6 (YKT6 vesicular SNARE protein)
- DLGAP5 (DLG associated protein 5)
- IDI1 (isopentenyl-diphosphate delta isomerase 1)
- CSE1L (chromosome segregation 1 like)
- BIRC5 (baculoviral IAP repeat containing 5)
- NAT1 (N-acetyltransferase 1)
- SCD (stearoyl-CoA desaturase)
- NME1 (NME/NM23 nucleoside diphosphate kinase 1)
- KIF20A (kinesin family member 20A)
- AZGP1 (alpha-2-glycoprotein 1, zinc-binding)
- CENPF (centromere protein F)
- EBP (EBP cholestenol delta-isomerase)
- PLK1 (polo like kinase 1)
- ACSL1 (acyl-CoA synthetase long chain family member 1)
- RPA3 (replication protein A3)
- EZH2 (enhancer of zeste 2 polycomb repressive complex 2 subunit)
- CDC42 (cell division cycle 42)
- TRA2B (transformer 2 beta homolog)
- DHCR24 (24-dehydrocholesterol reductase)
- HMGCS1 (3-hydroxy-3-methylglutaryl-CoA synthase 1)
- TPX2 (TPX2 microtubule nucleation factor)
- SUB1 (SUB1 regulator of transcription)
- SCUBE2 (signal peptide, CUB domain and EGF like domain containing 2)
- CCNA2 (cyclin A2)
- UBE2S (ubiquitin conjugating enzyme E2 S)
- MRPL12 (mitochondrial ribosomal protein L12)
- KPNA2 (karyopherin subunit alpha 2)
- CKS1B (CDC28 protein kinase regulatory subunit 1B)
- RAD51C (RAD51 paralog C)
- GINS2 (GINS complex subunit 2)
- MSMO1 (methylsterol monooxygenase 1)
